Organism: Homo sapiens
Source: Harmonizome dataset LINCS L1000 CMAP Signatures of Differentially Expressed Genes for Small Molecules
Set type: small molecule perturbation
Association: gene-small molecule associations by differential expression of gene following small molecule perturbation
Measurement: gene expression by L1000 assay

Increased expression (22):
- MMP9 (matrix metallopeptidase 9)
- DCUN1D4 (defective in cullin neddylation 1 domain containing 4)
- G0S2 (G0/G1 switch 2)
- FHOD3 (formin homology 2 domain containing 3)
- AURKB (aurora kinase B)
- 1060P11.3
- C1QA (complement C1q A chain)
- KCTD12 (potassium channel tetramerization domain containing 12)
- CORO1A (coronin 1A)
- FXYD6 (FXYD domain containing ion transport regulator 6)
- SPARCL1 (SPARC like 1)
- PEG10 (paternally expressed 10)
- PECAM1 (platelet and endothelial cell adhesion molecule 1)
- CD93 (CD93 molecule)
- TYROBP (transmembrane immune signaling adaptor TYROBP)
- CYP4B1 (cytochrome P450 family 4 subfamily B member 1)
- NES (nestin)
- RGCC (regulator of cell cycle)
- DKK3 (dickkopf Wnt signaling pathway inhibitor 3)
- FBXL12 (F-box and leucine rich repeat protein 12)
- PELI1 (pellino E3 ubiquitin protein ligase 1)
- IFI16 (interferon gamma inducible protein 16)

Decreased expression (20):
ADAMTS1, ANKRD10, ASAH1, ATP1B3, ATP6V1D, CA12, CEMIP, CHPT1, CLCN3, COCH, CYP1B1, DNAJC12, DUSP1, GLRX, ID2, PLS1, PSD3, RPS27L, TIMP3, UGCG

Gene set: BRD-K60202068_N-(2-(4-(2-hydroxyethylamino)-6-(pyrrolidin-1-yl)-1,3,5-triazin-2-ylamino)phenyl)acetamide wh-gc-round5-31_VCAP_6.0_h_10.0_um
